Dynamic 3D Chromosomal Landscapes GSE115895 1
Homo sapiens, Enrichr library RNAseq Automatic GEO Signatures Human

Study: GSE115895
Set type: genes differentially expressed between conditions of a GEO RNA-seq study

Up-regulated or higher (249):
AADAT, ACAT1, ACOT7, ADNP, ADORA2A, AFF2, ANKFN1, ANP32E, ANXA5, ARHGAP11A, ARHGAP19, ARHGDIB, ARL3, ARL4C, ASF1A, ASF1B, ASIC1, ATP1A1, ATP1A3, ATP8A2, AURKA, AXIN2, BCL2L11, BCL9, BLMH,
BORA, BUB1, C12orf75, C6orf89, C8orf88, CALM3, CAMK1D, CARHSP1, CCDC112, CCDC167, CCDC92, CCNA2, CCNB2, CD28, CD6, CDC27, CDC45, CDC6, CDCA5, CDCA8, CDK1, CDK2AP2, CDKN2D, CDR2, CENPM,
CENPN, CENPV, CEP55, CHAF1B, CHCHD7, CHN1, CHN2, CHRDL1, CKAP2L, CKS1B, CKS1BP3, CLCN3, COPS3, CORO2A, CSTB, CTD-2369P2.12, DBF4, DDIAS, DDIT4L, DENND1C, DENND2D, DEPDC1, DIAPH1, DIAPH2, DIAPH3,
DIPK1A, DLG3, DNAJC15, DTL, E2F7, ECHDC1, EML4, ENC1, ESCO2, EXO1, EXOSC9, FANCI, FARP2, FSTL1, FTH1P15, GAS7, GCLM, GINS4, GNAQ, GNL1, GPC3, GPR19, GRK5, GRK6, GTF2A1,
GTF2IP4, GTSE1, H6PD, HAT1, HENMT1, HJURP, HK1, HMGN5, HMGXB4, HNRNPUP1, HSP90AB2P, HSPB1, IDH3A, IL17RA, IPCEF1, IRF2BPL, IRS1, ISOC1, ISY1-RAB43, ITGAL, ITPR3, KCNJ5-AS1, KIF11, KIF2C, KRT10,
KRT10-AS1, LBH, LBR, LCMT2, LIME1, LRRC20, LTA, MAD2L1, MAP2K6, ME2, MFHAS1, MSL3B, MTA3, MTFR2, MYOM2, MZT1, NCAPG, NCAPG2, NCAPH, NDC80, NDFIP1, NDUFA6, NDUFC2-KCTD14, NECAB1, NEDD1,
NEK2, NIF3L1, NINL, NOVA1, NUF2, NUSAP1, OGDHL, ORC1, OXCT1, PABIR2, PACS1, PALLD, PBK, PCLAF, PDSS1, PEX5L, PGM2L1, PHF13, PLK4, PLS1, PMS2P10, POLA2, PPA1, PPP2R1B, PPP3CB,
PRKAB1, PRR11, PSAT1, PTPN1, PYROXD1, RAB32, RAB3IP, RASGRP1, RASSF5, RBL2, RECK, REEP3, RFC3, RFWD3, RGS10, RHBDD1, ROBO3, RP11-1012A1.7, RPIA, RRM2, RUMY2, S1PR3, SBK1, SGO1, SGO2,
SHCBP1, SHISA2, SHMT1, SKA2, SKA3, SLAMF6, SLC18B1, SMC2, SNX10, SORT1, SP2, SPC24, SPC25, SPCS2P4, SPMIP4, SPRED2, SREK1IP1, STK39, STRA13, SUZ12, TCEA3, TCF7, TDG, TDRKH, TJP2,
TMEM209, TMEM237, TMEM97, TMPO, TNFAIP3, TOB1, TOP2A, TOX, TPX2, TRAV18, TRAV19, TRBC2, TRIM8, TTK, UBA2, UBE2C, UBE2T, VAMP5, VIPR2, VPS26B, WDR1, WDR76, ZNRF1, ZWINT

Down-regulated or lower (250):
GPR55, BHLHE40, FES, C10orf55, CLCA2, HSH2D, MEGF6, CTBP2, ZNF358, APOL4, ADCY6, CFP, DPEP2, GPR85, ATP7B, CERCAM, GAB1, CTD-2132N18.3, VASN, BATF2, OSBPL6, TENT5A, RPS6KA2, ADGRA3, FNDC3B,
PEX11A, LZTS2, ALDH7A1, RP11-1212A22.1, C1RL, AC006033.22, MANBA, IRF5, MYOZ3, SCUBE3, PKD2, TRGV10, TMPRSS3, RNASET2, PDE8A, MAML3, TMEM62, GALNS, CCDC162P, EGFL7, CLEC1B, FAM30C, ZDHHC1, ASL, HEATR5A,
HRH1, TYROBP, CLC, GPX3, PLOD3, SPARC, RGS1, TPST1, CCDC24, MILR1, AC084219.2, SYTL3, TANC1, GPSM1, CALHM6, WDFY4, WASH6P, CRELD1, GAREM1, TMCC2, GCNT1, SULT1E1, CCDC171, CYB561, AK5,
NTN1, MERTK, TMEM158, MINDY1, POMC, PRSS12, ARRB1, DSE, FGD4, BMPR2, CFLAR, CMBL, STYK1, CLCF1, HOXC4, OR1L8, GREB1L, FLT3, MAP3K5, TST, SIGLEC17P, SMOC1, PLEK, PDZD2, FAM47E,
CYP2E1, ASAH1, COL24A1, LOX, B3GNT8, PALM, LOXHD1, IRF7, TPTEP1, RPS2P52, NOD1, TRDV2, TRIP10, ITGAM, FSCN1, DNAAF11, RABGAP1L, RP11-5A19.5, IDO1, STEAP3, FKBP10, OBSL1, NOL3, MDFI, MPL,
SH3PXD2B, DEGS2, MBOAT2, DEPP1, BMP1, MOB3B, GBGT1, MYLIP, RAB3C, RTKN, POLL, SPI1, PLAU, SCART1, SMPDL3B, GTF2IRD1, FAM90A1, LYN, CEBPD, LINGO3, TNFRSF19, TCN2, DHX32, PTGS1, EXD3,
GAB3, HRH4, ADAMTS14, TPSD1, PHACTR2, ADGRG5, EHD3, PCED1A, ABCB1, FOXL1, SYT11, RHOB, IL2RA, PRSS57, GPR183, LYZ, ARHGAP22, KLRC4-KLRK1, WNT9A, PRDM11, WDR31, CD86, ANKRD6, TIE1, IGF2BP2,
CCND2, GPR171, CCDC181, NMUR1, CLEC12B, HPGDS, IMPACT, ABCA2, FAM114A1, TCTN1, ADAM15, RABEP2, EVA1B, BANK1, ZMYND8, NFKBIE, PDE4D, SEC16B, ZNF697, LAT2, ZEB2, SOCS6, FOSL2, LAMB1, PRSS2,
CYFIP1, SYTL1, ONECUT1, PLXND1, VCL, CACNA1F, GALNT4, GNAI1, ANGPT2, PWP2, NOD2, MPST, TSPAN16, SERPINB9, ITGA5, ATP9A, FANK1, ANTXR2, B3GNT5, TMEM266, LATS2, MEIS2, PRSS51, EXT2, KANK2,
HSF4, BCL2L2, SHOX2, ZSCAN9, NECTIN2, PLCG2, HSPG2, TMEM181, HYAL3, P2RY14, HLF, ZC3H12D, MICU3, DRAM1, APELA, ARHGEF17, GBP2, CHRFAM7A, CD151, INKA1, PLPPR2, KRT8, BTK, OLR1, FAM86B1
